Organism: Mus musculus
Source: Enrichr library RNAseq Automatic GEO Signatures Mouse
Set type: genes differentially expressed between conditions of a GEO RNA-seq study

Up-regulated or higher (250):
1700048O20Rik, 3830403N18Rik, Ace, Acp5, Adam23, Aldh1a3, Amn, Apod, Aqp5, Arhgap44, Arhgef25, Asphd2, Atf5, Atoh8, Atp2b4, Atp6v0e2, Atp9a, AW822252, Bgn, Bok, Brinp3, C1qtnf3, C1qtnf7, Cachd1, Cacna1g,
Cacnb3, Cacng7, Ccdc85b, Ccl27a, Ccl5, Ccl8, Ccn1, Ccn5, Cd209a, Cdc42ep3, Cdh11, Cdh15, Cdkn1c, Cdr2l, Cenpb, Cfap100, Cilp2, Cldn9, Cltb, Cma1, Col15a1, Col8a1, Coro2b, Cpxm2, Crip1,
Crip2, Cryab, Csmd1, Cthrc1, Ctsk, Cuedc1, Cxcl9, Cygb, Cyp26a1, Dbn1, Dbndd2, Dcn, Ddah2, Dkk3, Dlx5, Dnm1, Dpt, Ebf1, Ecscr, Efnb1, Eid2, Eln, Enox1, Entpd2, Entrep1,
Esyt3, Evpl, Faim2, Fam124a, Fam171a2, Fam180a, Fbln1, Fkbp2, Fmod, Foxs1, Fst, Fxyd1, Fxyd6, Gdap1, Gfpt2, Gfra2, Glrb, Gm10288, GM10718, GM10719, Gm11225, Gm12918, Gm13192, Gm14667, Gm16867,
Gm17455, Gm19426, Gm29013, Gm4034, Gm42715, Gm8355, Gpc1, Gpm6b, Gpx3, Gpx7, H2-Q6, H2-T27, Hapln3, Hcfc1r1, Hey1, Heyl, Hlx, Hoxb5, Hoxb6, Hoxb7, Hoxb8, Hspb2, Ier5l, Ifitm10, Igfbp5,
Igfbp6, Insyn1, Irx3, Irx3os, Islr, Itga11, Itga8, Jam3, Kctd17, Larp6, Lrg1, Lrrc75b, Map1b, Map1lc3a, Map6, Mcpt4, Mdga1, Mgp, Mn1, Mrpl23, Msc, mt-Co2, Mt3, Mup9, Mxra7,
Myg1, Naa10, Nectin1, Nes, Nfasc, Ngef, Nhs, Nnmt, Notch3, Npas2, Nr5a1, Nradd, Ocstamp, Odad1, Olfml3, Palm, Pax3, Pcbp4, Pcdhga8, Pcolce2, Pdgfb, Pdzd4, Pdzrn3, Penk, Piezo2,
Plac9, Plat, Ccn3, Postn, Prph, Prr5, Prss12, Ptgfr, Ptgis, Ptprd, Ptx3, Qprt, Radil, Reg1, Rhou, Romo1, Rpl35rt, Rps12-ps3, Rps13-ps2, Rps21, Rtl3, Rtl8a, Rxra, Samd14, Scand1,
Scara5, Scn5a, Scube1, Scx, Selenom, Sema6c, Serinc2, Serpina3g, Serpina3h, Serpina3i, Sfrp4, Sh2d4a, Shf, Six2, Six3, Slit2, Smoc2, Sncg, Spats2l, Spint2, Spon2, Srpx2, St8sia2, Stc1, Stra6,
Svep1, Syce1, Syt13, Tgtp2, Thbs2, Timp2, Tmem100, Tmem121, Tmem98, Tmod1, Tnn, Tpsab1, Tpsb2, Trabd2b, Trim47, Tshz2, Twist2, Uchl1, Ucma, Vamp5, Wnt6, Wwtr1, Xlr, Zfp286, Zfp521

Down-regulated or lower (250):
Abcc3, Acly, Actr3, Ahr, Alox15, Amot, Angptl4, Ap1g1, Arfgef1, Arhgap30, Armcx1, Arsb, Atp2a2, Atp6v1h, Atxn1l, B3gnt2, Bcar3, Bcl2, Bhlhb9, C5ar1, Cass4, Cbfb, Ccr1, Cd300lf, Cd33,
Chm, Clec4n, Clec7a, Cmklr1, Cnr2, Col4a5, Col4a6, Cops5, Cpt1a, Crkl, Csf2ra, Csf2rb, Csf3r, Cstf2, Ctse, Ddi2, Ddr2, Dedd, Degs1l, Dhrs9, Diaph2, Dna2, Dnaja2, Dnajb9, Dock2,
Dock4, Dr1, Dynlt1-ps1, E2f8, Edem3, Eml5, Endod1, Eps8, Erap1, Esm1, Exoc6, Eya2, Fancb, Fat2, Fcgr2b, Fcgr3, Fcho2, Fli1, Fuca2, Fut8, Gabpa, Galnt3, Gas2, Gatm, Gcnt1,
Gm10163, Gm10705, Gm13835, Gm15387, Gm15459, Gm19680, GM20425, Gm28437, Gm37240, Gm4366, Gm43802, Gm6565, Gnai1, Gnl3l, Gpatch2l, Gpr84, Gprasp1, Grb10, Grem1, Gsta4, Hccs, Heca, Hhip, Hivep2, Hmgn2-ps,
Hs3st3b1, Hsd17b7, Idh1, Igsf6, Ikzf1, Isoc1, Itfg1, Itga6, Itgal, Itgam, Itgb2, Itpr3, Kctd12, Kdsr, Klhl24, Klhl5, Kpna2rt, Lbr, Lipg, Lmx1b, Lpcat2, Lrch2, Lrrc3, Lrrc58, Lypla1,
Lyst, Lyz1, Magi1, Mamdc2, Map2, Masp1, Mboat1, Mcm3, Mecom, Mest, Mgat4a, Mlxipl, Mmd, Mob1a, Ms4a4a, mt-Nd4l, Mvb12b, Mybl1, Myo7a, Naip2, Naip5, Naip6, Ncapd3, Nfatc3, Nfkbiz,
Ngp, Niban1, Nlrp3, Nup58, Nxt2, Olfml2b, P2ry12, P2ry13, P2ry6, Pag1, Paqr8, Pde3b, Pdf, Pdha1, Phlpp1, Pi4ka, Piga, Pigm, Pign, Pik3cg, Pilra, Plbd1, Plce1, Plcg2, Podnl1,
Pspc1, Ptpre, Rab32, Rap1gap2, Rap2b, Rasal3, Rasgrp1, Rassf8, Rbl2, Rdh10, Relch, Rnf43, Rps6ka3, Rreb1, S100a8, Samsn1, Sash3, Saxo6, Sc5d, Scml2, Sema3e, Sla, Serpinb8, Serpine2, Sirpb1c,
Slc16a2, Slc1a3, Slc25a30, Slc29a3, Slc35f5, Slc36a1, Slc38a2, Slc71a2, Slfn9, Sms-ps, Snx30, Sorl1, Sp8, Sult4a1, Syap1, Sytl2, Tbc1d8b, Tbc1d9, Tcea1, Tceal8, Tgfa, Tjp1, Tlr1, Tmem164, Tmem70,
Tnfrsf11a, Tnfrsf21, Trf, Tspan14, Uap1, Ube2n-ps1, Ubqln2, Ugt1a2, Ugt1a7c, Uhmk1, Ulbp1, Vac14, Vangl2, Vcpip1, Vps13c, Vps4b, Vwce, Zcchc2, Zfp146, Zfp317, Zfp763, Zfp930, Zfp955a, Zic2, Zswim6

Set: Allografted R728T1 Non-Smcs Rb GSE84741 1
Study: GSE84741
